Organism: Homo sapiens
Source: Enrichr library LINCS L1000 Chem Pert
Set type: genes differentially expressed after treatment with a drug or compound
Resource: https://clue.io/

Up-regulated or higher (80):
ADCK2, AGL, AKR1C1, AP1M2, APEH, APLNR, ARG2, ARID1A, ASB4, ASS1, ATXN10, ATXN2L, AURKA, BABAM2, BBX, BMAL1, C5, C6orf62, CAPNS1, CAPRIN1, CAT, CBLL1, CCDC7, CCHCR1, CDC27,
CDKL3, CGRRF1, CLTA, CMPK1, COCH, CPNE3, DDX23, DHRS12, DMP1, DMWD, DNASE2, DOCK6, EDA, ERG, FAM20B, FAM30A, FGF14, GADD45B, GAP43, GAPDH, GNA15, GUCY1B1, H2AC11, HSPG2, HSPH1,
IDS, IGFBP1, IMPG2, IPO7, KCNJ1, KIF5C, LHCGR, LINC00472, LRPAP1, MAST2, MELK, NFIB, NR0B2, NR2F6, NTRK2, OPLAH, PHKG2, PNLIPRP2, PTK2B, RASA1, RNPS1, TIMELESS, TMEM267, TOP2A, ZNF839,
ZPBP, ZSCAN12, ZSCAN16, ZYX, ZZEF1

Down-regulated or lower (82):
ADAMTS7 PRPF18 UBR7 KLHL9 GFAP MAPKAP1 FASTKD5 CNMD ADD3 ANK2 PLA2G2E ATP9A PPFIBP2 CLOCK LY6H PKLR KRT84 CCNC SNHG20 EIF5A NPEPL1 GRB7 C2orf68 DCAF8 PTPN22
PARD3 TJAP1 PPIL2 GNL3L PSMF1 PRR5 BAZ2A ATP2A3 CAMLG TMCO1 TALDO1 ZNF862 EDA2R SPICE1 KDM4A LMO4 KCNK15 WSB2 WNT7A TAX1BP1 PPIA KANSL1L SEC23A IPPK TAFAZZIN
ASMT KTN1 ACO2 BTN3A3 MTCL1 CTSE ZNF821 MPP3 FUBP1 LDB3 FERMT2 ING1 GALE PREPL AKAP7 INF2 ARHGAP32 NRIP3 TANC2 RETSAT RPL4 IMPG1 ASAH1 KLHL27 KBTBD11
TDRD3 DNAJB4 CNTNAP2 COX7B IMPDH1 REEP4 CSGALNACT2

Gene set: CPC007 A375 6H-BRD-A06664848-10.0
